# CPC015 HT29 6H-vinblastine sulfate-10.0

Organism: Homo sapiens
Source: Enrichr library LINCS L1000 Chem Pert
Set type: genes differentially expressed after treatment with a drug or compound
Resource: https://clue.io/

Up-regulated or higher (91):
- ACSBG1 (acyl-CoA synthetase bubblegum family member 1)
- ADH5 (alcohol dehydrogenase 5 (class III), chi polypeptide)
- AK2 (adenylate kinase 2)
- AKR1B1 (aldo-keto reductase family 1 member B)
- APOE (apolipoprotein E)
- ARHGAP25 (Rho GTPase activating protein 25)
- ARHGEF15 (Rho guanine nucleotide exchange factor 15)
- ARHGEF3 (Rho guanine nucleotide exchange factor 3)
- ASB4 (ankyrin repeat and SOCS box containing 4)
- ASIC2 (acid sensing ion channel subunit 2)
- ASRGL1 (asparaginase and isoaspartyl peptidase 1)
- ASXL2 (ASXL transcriptional regulator 2)
- ATG9A (autophagy related 9A)
- ATP2B2 (ATPase plasma membrane Ca2+ transporting 2)
- ATXN2L (ataxin 2 like)
- BATF (basic leucine zipper ATF-like transcription factor)
- BLVRB (biliverdin reductase B)
- BOP1 (BOP1 ribosomal biogenesis factor)
- C1orf35 (chromosome 1 open reading frame 35)
- C5 (complement C5)
- CACNG4 (calcium voltage-gated channel auxiliary subunit gamma 4)
- CACNG5 (calcium voltage-gated channel auxiliary subunit gamma 5)
- CALM1 (calmodulin 1)
- CAPZA2 (capping actin protein of muscle Z-line subunit alpha 2)
- CCHCR1 (coiled-coil alpha-helical rod protein 1)
- CCL18 (C-C motif chemokine ligand 18)
- CCR9 (C-C motif chemokine receptor 9)
- CDC14B (cell division cycle 14B)
- CDC40 (cell division cycle 40)
- CENPS (centromere protein S)
- CHEK1 (checkpoint kinase 1)
- CHRNA4 (cholinergic receptor nicotinic alpha 4 subunit)
- CLN5 (CLN5 lysosomal BMP synthase)
- CLN8 (CLN8 transmembrane ER and ERGIC protein)
- CMKLR1 (chemerin chemokine-like receptor 1)
- COL1A1 (collagen type I alpha 1 chain)
- CPN2 (carboxypeptidase N subunit 2)
- CREB1 (cAMP responsive element binding protein 1)
- CTBP2 (C-terminal binding protein 2)
- DKK3 (dickkopf Wnt signaling pathway inhibitor 3)
- DNAI2 (dynein axonemal intermediate chain 2)
- DNASE1L1 (deoxyribonuclease 1 like 1)
- DNTTIP2 (deoxynucleotidyltransferase terminal interacting protein 2)
- DSG2 (desmoglein 2)
- E2F2 (E2F transcription factor 2)
- EBAG9 (estrogen receptor binding site associated antigen 9)
- EIF4B (eukaryotic translation initiation factor 4B)
- ENPP1 (ectonucleotide pyrophosphatase/phosphodiesterase 1)
- EPHA3 (EPH receptor A3)
- EZH1 (enhancer of zeste 1 polycomb repressive complex 2 subunit)
- FAM149B1 (family with sequence similarity 149 member B1)
- FDFT1 (farnesyl-diphosphate farnesyltransferase 1)
- FLT1 (fms related receptor tyrosine kinase 1)
- FRMPD1 (FERM and PDZ domain containing 1)
- FSCN1 (fascin actin-bundling protein 1)
- GBE1 (1,4-alpha-glucan branching enzyme 1)
- HEBP1 (heme binding protein 1)
- HEMK1 (HemK methyltransferase 1, mitochondrial release factors N(5)-glutamine)
- HFE (homeostatic iron regulator)
- HLA-DRA (major histocompatibility complex, class II, DR alpha)
- HLF (HLF transcription factor, PAR bZIP family member)
- HLTF (helicase like transcription factor)
- HOMER2 (homer scaffold protein 2)
- IL6ST (interleukin 6 cytokine family signal transducer)
- ITGB3BP (integrin subunit beta 3 binding protein)
- JPT2 (Jupiter microtubule associated homolog 2)
- KAT6B (lysine acetyltransferase 6B)
- KDM4B (lysine demethylase 4B)
- LAMA2 (laminin subunit alpha 2)
- MNAT1 (MNAT1 component of CDK activating kinase)
- NALF2 (NALCN channel auxiliary factor 2)
- NAXD (NAD(P)HX dehydratase)
- NFATC3 (nuclear factor of activated T cells 3)
- NOTCH1 (notch receptor 1)
- NR4A1 (nuclear receptor subfamily 4 group A member 1)
- PGRMC1 (progesterone receptor membrane component 1)
- PIGB (phosphatidylinositol glycan anchor biosynthesis class B)
- POLE2 (DNA polymerase epsilon 2, accessory subunit)
- POP4 (POP4 ribonuclease P/MRP subunit)
- PPIL2 (peptidylprolyl isomerase like 2)
- PRLH (prolactin releasing hormone)
- PROM1 (prominin 1)
- RAC2 (Rac family small GTPase 2)
- RBMX (RNA binding motif protein X-linked)
- SH3BP5 (SH3 domain binding protein 5)
- SZRD1 (SUZ RNA binding domain containing 1)
- TCERG1 (transcription elongation regulator 1)
- TMCC1 (transmembrane and coiled-coil domain family 1)
- TSC22D3 (TSC22 domain family member 3)
- TSPAN3 (tetraspanin 3)
- VAV3 (vav guanine nucleotide exchange factor 3)

Down-regulated or lower (32):
HBS1L GINS3 PLCB3 EGFR SNHG20 PRMT8 DENR ITGB4 ZNF862 PROS1 JMJD7 DEFB1 KAZN TP53BP1 AMOT KIF18B ABHD5 PTK2B AIMP1 BRAP AICDA HTR3A ATP6V0E1 CYP1A2 DR1
CYP2A7P1 NOS3 CASKIN2 FAM135A ADCK2 BMP15 LDHC
